Gene set: Plicamycin
Species: Homo sapiens
Database: Enrichr library LINCS L1000 Chem Pert Consensus Sigs
Set type: genes differentially expressed after treatment with a drug or compound
Resource: https://maayanlab.cloud/sigcom-lincs/#/Download

Up-regulated or higher (247):
KCNMB1, SPATS2L, HTN1, PTP4A2, VDAC1, JADE2, CSRP2, NAV2, KIT, KRT81, IRF9, CHL1, ADGRE2, MAP1B, AUTS2, ARMCX2, EYA2, RGS10, SPRY2, HSD17B4, CXCL13, SLC19A2, TYMP, SLC2A10, TPBG,
LSG1, HOMER1, ELL2, KHDRBS3, CTSC, AKAP12, STC2, PECR, BLM, MMUT, RIN3, GPM6B, BIK, HBD, TPM2, C2CD5, PLPP1, NDRG3, DST, NTRK2, TBC1D8, EXOSC4, AP1S2, SIGLEC15, IFI6,
TRAPPC3, UST, ADH5, KLHL21, KDM6B, TCFL5, FYN, IGFBP2, LTB, PLEKHB1, ADD3, MXRA5, PTGDS, CLTB, KRT14, CXCL3, PTN, CALD1, ALDOC, PEX11A, SDC3, GTF2H5, G3BP1, EHD3, GNMT,
PGBD5, PDZRN3, MMP10, INHBB, HSPB6, SMS, ADM, FCGBP, SLC29A1, SYNJ2, TSPAN15, SLC35F2, SPRED2, KDM5B, HK2, ASNS, LYPLA1, SPEN, MMD, CYB561, USP7, FECH, ADGRA3, AIF1, RNF44,
GAL, OLFM1, RPIA, CYFIP2, SEC14L1, HACD1, FHOD3, PLS3, GSTM3, P4HTM, STK10, TBP, PRKX, GMPR, ABCG1, CDH1, IGFBP6, POLR1C, MEA1, PRAF2, THBS4, NOP16, CEP68, TUBB2A, LBH,
TNC, CHIC2, AGTR1, SERINC5, PHLDA1, RRS1, GIMAP6, EMP1, HAT1, SGCE, TARBP1, RHOBTB1, PF4, MAL, CRYAB, FOXG1, PPOX, STEAP1, CYP2A6, PAN2, NDRG1, SNCA, HSPA2, GPRC5B, CD44,
NPTX2, MAPKAPK3, SOX9, SAT1, PORCN, TRIB2, MBP, HSPB8, MAN1C1, IL1R1, IGF2BP3, SRPX, CHAC1, OSBPL3, CTTN, PRPF4, FBXO21, ZNF266, COL6A3, COMMD10, HBB, TMEM176B, MMP2, TMEM158, PPIC,
SLC39A6, ABCC1, SCGB2A1, BPHL, SERPINA5, PIGF, KDM3A, NRN1, POPDC3, PRDX1, INPP5F, YIPF3, FBLN5, CALML3, NEBL, LST1, NR2F1, PACSIN3, ITPR1, ACKR1, KLF9, MREG, ISG15, COL7A1, TSPAN7,
CBS, IQGAP2, CDC5L, RFX5, DACH1, FSD1, SLC2A1, SPOCK1, BPGM, DGKA, TLR4, PDGFD, SORBS1, SORD, PFKFB3, MMP12, FAM234B, RFNG, OXTR, FAM107A, DHRS7, SKAP1, ASAP2, CPB1, PFKP,
OGN, PFN1, L1CAM, MYBL1, ACKR3, CHI3L1, ABCC5, DUSP2, JARID2, SLC7A1, TBX3, NAGK, TFR2, IL1B, DEFB1, SH3TC1, RUNX3, STC1, IFI44L, GATM, FABP5, STAT1

Down-regulated or lower (249):
ABCC4, ABHD4, ACSL5, ADAMTS5, ADGRF5, ADGRG6, AKT1, ALCAM, ALDH2, ALDH3A2, ANXA3, APBB2, APLP2, APOB, APOBEC3F, ARMCX1, ASF1B, ATP10B, ATP1A1, ATP6V0D1, B2M, B4GAT1, BAD, BBOX1, BCAM,
BGN, BHLHE41, BPI, BPIFA1, BSCL2, BTG2, CA2, CAPN1, CAPN2, CARMIL1, CAV1, CAV2, CCK, CCL8, CD200, CD74, CD93, CDC20, CDC45, CDKN1B, CEACAM6, CENPU, CES2, CFLAR, CHCHD3,
CHN2, CIRBP, CITED2, CKAP4, COL11A1, COMP, COQ8A, CRABP1, CRAT, CRIP2, CRISP3, DAPK1, DHCR24, DHCR7, DLC1, DNAJA3, DTX4, DUSP22, EGFL6, EGFR, EIF4EBP1, EIF5A, ELP1, ENPEP, EPHX1,
EXT1, FGG, FILIP1L, FLRT3, FOS, FXYD3, G0S2, GALNT7, GANAB, GATA6, GLG1, GOLGA8H, GPATCH8, GRN, GSTT1, GULP1, GUSB, HCLS1, HLA-DRA, HLA-DRB1, HOPX, HOXC6, HSD17B11, HSD17B12, IFI30,
IGHMBP2, IL15, IMPA2, INAVA, IRF8, ITGB5, KBTBD11, KLF10, KLF5, KLK5, KMO, KRT16, KRT18, KRT19, KRT7, KRT8, LAMA4, LAMB3, LAMP5, LAT2, LGR5, LMO2, LPCAT1, LPIN2, LRRC17,
LXN, LY75, MAF, MAOA, MGAM, MGP, MMP11, MMP8, MRPS16, MSLN, MTMR11, NBPF10, NDNF, NDUFC1, NNMT, NR0B1, NR1I2, NR3C1, NRGN, NTS, ODC1, OLFM4, P3H2, P4HA2, PAXIP1,
PCLAF, PCSK5, PDE10A, PEG3, PELI1, PGAM1, PIP5K1B, PLAC8, PLAU, PLCB3, PLEKHM1, PLK2, PLSCR4, PNMA2, PNMT, PPP1R13B, PRKCSH, PROM1, PRR7, PRTN3, PSAP, PSMB8, PSMB9, PTPRD, QPRT,
RAB11FIP1, RABL6, RAPGEF2, RARRES2, RASA1, RBM23, RGS5, RNASE1, RPP38, RPS6KA1, RRAGD, S100A11, S100A8, S100A9, S100P, SCG2, SCGB1A1, SCYL3, SDC1, SELENBP1, SERPINA1, SERPINB1, SERPINE2, SFN, SFTPA2,
SFTPC, SFTPD, SI, SLC15A2, SLC35A3, SLC37A4, SLC39A14, SLC5A6, SLPI, SMARCA4, SMARCD3, SNX13, SOX11, SOX2, SPAG9, SPART, SPINT2, SPP1, SRGN, SSPN, STAR, STARD13, STAT3, STOML2, STUB1,
STX3, SUCO, TAGLN, TCTN1, TFPI, THAP12, TMEM255A, TNFRSF10B, TOR1A, TRMT112, TSPAN3, TSPO, TST, TXNIP, TYMS, UBE2A, UCHL1, VCAN, VLDLR, VPS35, ZCCHC24, ZEB2, ZFPM2, ZNF43
